# PGM3

Organism: Homo sapiens
Source: CM4AI KOLF21J CRISPRi Gene Perturbation Atlas, Harmonizome

Up-regulated genes (235):
ABCC11 ABRA ACER1 ADIRF ADORA3 ADRB2 ADRB3 AHSG AKTIP ALAS2 ALDH3B2 APBB1IP APOD APOH APOL6 AQP3 AQP8 ASB10 ASB7 ASIC4 BTLA BTN1A1 C11orf97 C13orf46 C19orf67
C1QL2 C20orf202 CA5A CCDC87 CCL27 CCNB3 CCR8 CD53 CDH5 CDK6 CFAP119 CFAP99 CGB2 CHRNB2 CIMAP1B CIMIP4 CIMIP7 CLDN2 CREB3L3 CTAGE1 CTRB1 CXorf58 DMRT1 DNAAF1 DPEP2
DPH5 DYNLT2 EGFLAM EHF EIF2S3B ELMO1 FAM163B FAM167A FAM209B FAM222A FBXO39 FGF17 FGF5 FIBIN FNDC7 FOXI2 FOXR1 FSHR GABRR3 GALK2 GALNT11 GCSAML GID8 GJA3 GJA5
GLRA3 GMEB2 GNA15 GNRHR GOLGA6A GOLGA7B GPR52 GPR55 GPR68 GPSM3 GSTT2B H2BC14 H3-5 HCRT HEBP1 HSD11B1 IFRD2 IGSF23 IL37 IL5RA IMPG1 IRX5 ITGA11 KCNA7 KCNJ5
KCNK3 KHDC1L KIF19 KLHL38 KLRC2 KLRF1 KNG1 KRT72 KRT86 KRTAP4-9 LILRA1 LRRC3C LRRC53 LSR LTB LYL1 LYSET MAL METTL18 MINAR2 MORN5 MROH5 MS4A13 MT1A MXD4
MYEOV MYO16 MYOCOS MYOG NAA40 NACA2 NFIX NLRP6 NOX3 NPAS1 NPIPA8 NPPA NPPC NR4A3 NTRK1 NUF2 OOSP3 OR2B6 OR52N1 OR52P1 ORM2 P2RY2 PAOX PAPOLB PASD1
PCDHA8 PCDHB1 PCSK4 PIP4K2C PLAAT2 PNMA6E POLD1 POTEH POU4F1 PPIF PRKD1 PRR18 PRR23A PRR35 PRSS21 PRSS36 PRSS57 PTGS2 PWP2 PXDNL RANGAP1 RNF183 RP1 SCRT1 SCUBE1
SDCBP SDR16C5 SDSL SEL1L3 SERPINA11 SFRP2 SGIP1 SH3GLB2 SLC10A5 SLC17A6 SLC22A3 SLC30A2 SLC35B4 SLF2 SMIM29 SMIM31 SP5 SP7 SPEF1 SPI1 SPOCK2 SPTY2D1 SRD5A2 SSMEM1 SSTR1
STAR STOML3 TACR2 TAL2 TAS2R1 TAS2R41 TGM4 THOC6 TIGD3 TLR1 TLX3 TMCO1 TMEM191B TMEM88 TMIGD1 TMIGD3 TOMT TOPBP1 TOR2A TSPAN19 TSPYL4 TTC9B TUBB8 TYRP1 UBXN1
UHRF2 UPK3BL2 USP25 VAV1 VWA1 WWOX YBX2 ZNF362 ZNF467 ZNF831
